Organism: Homo sapiens
Source: Enrichr library LINCS L1000 Chem Pert
Set type: genes differentially expressed after treatment with a drug or compound
Resource: https://clue.io/

Up-regulated or higher (57):
ABCA1, ABCC3, ADGRB1, ADRA2A, AMPD1, AMPD2, ARHGAP28, ARHGAP33, ASPH, ATF7IP, ATP2B2, BAHD1, BATF, BTG3, BUB1, CA12, CASC3, CBFA2T2, CHERP, CHRDL1, CIB2, CIZ1, CLEC4A, CLPX, CLTA,
CRISP3, CTAG2, DLGAP4, DMPK, DSG2, EFCAB11, EFR3B, EGFR, EIF5A, EP400, EPPK1, FGA, FOXO3, GNB5, GPR22, HBB, HCG4B, HEMK1, HS2ST1, KLF3-AS1, MKNK1, NAXD, NOTCH1, NUP93, PAF1,
PCK2, PPIA, PPIB, PPID, STAMBP, SUGCT, TBPL1

Down-regulated or lower (59):
ABCC5, ADRB3, APOE, ATXN2L, BCAT2, C1orf35, CCNB1, CHAC1, COMMD8, CORO1A, DLEC1, DPF2, DTNA, DYRK2, EPS8, FGFR2, GPD2, GUF1, HAVCR1, HTR2C, HTR3A, IDS, IGFBP1, IPO7, ITGA2B,
ITGB3, LPCAT4, MELK, MLEC, MVB12B, NPBWR2, NR0B1, NR0B2, NR2F6, NR4A3, OR10J1, OXA1L, PGAM1, PMP22, PMPCA, PNLIPRP2, PPP2R5D, PPWD1, RARB, ST3GAL6, TALDO1, TANC2, TOX4, VGLL4, VIPAS39,
WWC2, XPO7, YIPF1, ZNF492, ZSCAN5A, ZSWIM1, ZWILCH, ZWINT, ZXDB

Gene set: CPC006 A673 6H-trifluoperazine dihydrochloride-10.0
